CPC006 SKMEL1 6H-BRD-K10705233-40.0
Homo sapiens, Enrichr library LINCS L1000 Chem Pert

Set type: genes differentially expressed after treatment with a drug or compound
Resource: https://clue.io/

Up-regulated or higher (83):
- ABCC6 (ATP binding cassette subfamily C member 6)
- ABCC8 (ATP binding cassette subfamily C member 8)
- ABCF2 (ATP binding cassette subfamily F member 2)
- ACTL7A (actin like 7A)
- ADA (adenosine deaminase)
- ADAMTS8 (ADAM metallopeptidase with thrombospondin type 1 motif 8)
- ADM (adrenomedullin)
- AKAP13 (A-kinase anchoring protein 13)
- AKAP6 (A-kinase anchoring protein 6)
- ALG12 (ALG12 alpha-1,6-mannosyltransferase)
- APAF1 (apoptotic peptidase activating factor 1)
- APEH (acylaminoacyl-peptide hydrolase)
- BEX4 (brain expressed X-linked 4)
- CACYBP (calcyclin binding protein)
- CALU (calumenin)
- CCR1 (C-C motif chemokine receptor 1)
- CD84 (CD84 molecule)
- CDK5RAP3 (CDK5 regulatory subunit associated protein 3)
- CEP164 (centrosomal protein 164)
- CEP76 (centrosomal protein 76)
- CFLAR (CASP8 and FADD like apoptosis regulator)
- COCH (cochlin)
- COPS7B (COP9 signalosome subunit 7B)
- COX7C (cytochrome c oxidase subunit 7C)
- CPA2 (carboxypeptidase A2)
- CREBBP (CREB binding lysine acetyltransferase)
- CTSE (cathepsin E)
- CXCR5 (C-X-C motif chemokine receptor 5)
- DBH (dopamine beta-hydroxylase)
- DEFB1 (defensin beta 1)
- DHX38 (DEAH-box helicase 38)
- DPF2 (double PHD fingers 2)
- DPYSL4 (dihydropyrimidinase like 4)
- EDEM1 (ER degradation enhancing alpha-mannosidase like protein 1)
- EHBP1 (EH domain binding protein 1)
- FAM234B (family with sequence similarity 234 member B)
- FBLN2 (fibulin 2)
- GINS3 (GINS complex subunit 3)
- GUF1 (GTP binding elongation factor GUF1)
- H2BC8 (H2B clustered histone 8)
- HMGA2 (high mobility group AT-hook 2)
- HSD17B10 (hydroxysteroid 17-beta dehydrogenase 10)
- IDS (iduronate 2-sulfatase)
- IGHM (immunoglobulin heavy constant mu)
- IMPG1 (interphotoreceptor matrix proteoglycan 1)
- INPP4A (inositol polyphosphate-4-phosphatase type I A)
- KCNK7 (potassium two pore domain channel subfamily K member 7)
- KLK13 (kallikrein related peptidase 13)
- LAMP5 (lysosome associated membrane protein 5)
- MPP3 (MAGUK p55 scaffold protein 3)
- MVB12B (multivesicular body subunit 12B)
- NOX4 (NADPH oxidase 4)
- NPEPL1 (aminopeptidase like 1)
- NQO2 (N-ribosyldihydronicotinamide:quinone dehydrogenase 2)
- NRP1 (neuropilin 1)
- NRXN2 (neurexin 2)
- NUP210 (nucleoporin 210)
- OCM2 (oncomodulin 2)
- PATJ (PATJ crumbs cell polarity complex component)
- PDE4DIP (phosphodiesterase 4D interacting protein)
- PHKG2 (phosphorylase kinase catalytic subunit gamma 2)
- PIGF (phosphatidylinositol glycan anchor biosynthesis class F)
- PLPBP (pyridoxal phosphate binding protein)
- PPP1R17 (protein phosphatase 1 regulatory subunit 17)
- PPP6R1 (protein phosphatase 6 regulatory subunit 1)
- PRKG1 (protein kinase cGMP-dependent 1)
- PRNP (prion protein (Kanno blood group))
- PRPF4 (pre-mRNA splicing tri-snRNP complex factor PRPF4)
- PTMA (prothymosin alpha)
- PTPN21 (protein tyrosine phosphatase non-receptor type 21)
- RPL18 (ribosomal protein L18)
- SHTN1 (shootin 1)
- SNHG20 (small nucleolar RNA host gene 20)
- SNX11 (sorting nexin 11)
- STAMBP (STAM binding protein)
- TAPBPL (TAP binding protein like)
- TCF20 (transcription factor 20)
- TJAP1 (tight junction associated protein 1)
- TM4SF1 (transmembrane 4 L six family member 1)
- TRAK2 (trafficking kinesin protein 2)
- UBR7 (ubiquitin protein ligase E3 component n-recognin 7)
- ZNF132 (zinc finger protein 132)
- ZNF821 (zinc finger protein 821)

Down-regulated or lower (98):
AAK1, ABCC3, ACSL5, ACTL8, ALDH18A1, ANKRA2, ANKRD10, ANKRD36BP2, AP4E1, APMAP, AQP1, ARMH3, ASGR2, ASS1, ATP6V0A1, ATP6V0A2, ATP6V0E2, B4GALT3, BHMT2, BMP2K, BMP7, C6orf47, C6orf62, CA5BP1, CADM4,
CAPN9, CAPRIN2, CASC3, CCDC25, CCL5, CCNC, CCNL2, CCR3, CDC14B, CDK6, CDKN2A, CEP104, CHML, CHST10, CLEC16A, COG7, CRB1, CSNK1G1, DIAPH2-AS1, DKC1, DNAH6, DNAJC1, DNTTIP2, DPT, DPYD,
DSG2, DTNB, EDDM3B, EGFR, EHMT1, EIF1AX, EIF4B, ELAVL1, ELF5, EPB41L2, ESRRA, FASTKD5, FGFR1, FGFR2, FLAD1, GATA4, GNL3L, GNRHR, H2AC11, HLA-DMA, HLA-DRA, LCOR, LINC01565, NPAS2, NQO1,
NR0B1, NR0B2, NR2C2, NR2E1, NUS1P3, PDGFRA, PSMC6, PTN, PVRIG, RECK, SEC63, SLC2A6, SLC35F6, SPAG7, STX1A, TBKBP1, ZNF783, ZNF862, ZNHIT2, ZSCAN5A, ZSWIM1, ZWILCH, ZWINT
